Organism: Homo sapiens
Source: Enrichr library MCF7 Perturbations from GEO
Set type: genes differentially expressed in MCF7 cells after a perturbation
Resource: http://www.ncbi.nlm.nih.gov/geo/

Up-regulated or higher (409):
ABAT, ACSL3, ACTR10, ADAR, AGR2, AGR3, AK3, AKR1C1, AKR1C2, AMIGO2, ANAPC13, ANKRD27, ANLN, ANXA4, AP2M1, APEX1, APPBP2, ARL6IP1, ARL6IP5, ARMC1, ATAD2, ATOX1, ATP1B1, ATP5ME, ATP5MK,
ATP5PB, ATP5PF, B2M, BAG3, BAMBI, BASP1, BAZ1A, BCAS2, BCAS3, BCLAF1, BIRC2, BIRC6, BLVRB, BMI1, BOLA3, BRIP1, BTF3, BUB1B, BZW2, C14orf119, C17orf58, C2CD5, CA2, CACYBP, CALM2,
CAND1, CANX, CBX1, CCDC47, CCNG1, CCNH, CD24, CDH1, CDK1, CDK2AP1, CEBPZ, CEP15, CERS2, CHCHD1, CHURC1, CKS1B, CLIC3, CMSS1, CNBP, COPB1, COPS5, CREG1, CSDE1, CSE1L, CTR9,
CTSH, CWC15, CYCS, DAD1, DAP3, DARS1, DBF4, DBI, DCAF6, DCPH1, DDX1, DDX18, DDX21, DDX3X, DEK, DHX15, DKK1, DLD, DNAJA1, DYNC1I2, DYNLT1, EBPL, EEF1D, EEF2, EEIG2,
EFR3A, EID1, EIF2A, EIF2S1, EIF3A, EIF3E, EIF3H, EIF4A2, EIF4B, EIF4H, EIF5, ELF1, EMC2, EPCAM, EPRS1, ERH, ESRP1, ETFA, EXOSC8, FAM162A, FAM217B, FEN1, FKBP3, FMR1, FUCA2,
FXR1, GALNT7, GDI2, GGCT, GLO1, GMFB, GNA13, GNAS, GNPNAT1, GPD1L, GRHL2, GSTM3, GTF2IP1, GTF3C6, H2BC12, H2BC12L, H2BC5, HACD3, HAT1, HEATR5A, HEATR6, HEXB, HIF1A, HINT1, HLTF,
HMCN1, HMGB1, HMGN3, HNRNPA1, HNRNPA1P10, HNRNPA2B1, HNRNPA3, HNRNPDL, HNRNPR, HSP90AA1, HSP90B1, HSPA5, HSPA8, HSPA9, HSPD1, IARS1, IARS2, IDI1, IFI6, IFITM2, IFITM3, ILF2, INTS13, INTS2, INTS8,
IQGAP1, IRF9, ISG15, ITGAV, KCTD3, KIF5B, KPNA2, KPNB1, KRCC1, KRT18, KTN1, KYNU, LAP3, LDHA, LGALS1, LMBR1, LRP11, LSM3, LSM7, LXN, MAL2, MALAT1, MAPK6, MATR3, MCCC1,
MDH1, MICU2, MIF, MORF4L1, MORF4L2, MRFAP1, MRPL3, MRPL36, MRPS21, MRPS23, MT-ND2, MTDH, MTIF2, MYL12B, MYO5C, MYO6, NAA50, NACA, NAE1, NAP1L1, NARS1, NBN, NBPF10, NCKAP1, NCOA3,
NDUFA1, NDUFA12, NDUFV2, NECAB1, NEDD8, NFKBIA, NHERF1, NIFK, NIT2, NMD3, NOL11, NOP10, NOP58, NPM1, NQO1, NRAS, NRIP1, NSA2, NT5C3A, NUCKS1, NUP107, NUSAP1, OSBPL9, OTUD6B, OTUD6B-AS1,
PABPC3, PABPC4, PBK, PCP4, PDCD10, PDCL3P4, PGAM1, PGRMC1, PIGY, PLK2, PLOD2, PMPCB, PPIA, PPIC, PPIL3, PPT1, PRDX1, PRKAR1A, PRMT6, PRPF40A, PRXL2A, PSMA1, PSMA4, PSMA6, PSMA7,
PSMC1, PSMD14, PSME1, PSME2, PSMG1, PTTG1, RAB1A, RAB6C, RAD21, RAD51C, RAN, RAP1B, RAP2C, RBBP8, RBMX, RDX, REEP5, RHOBTB3, ROBO1, RPE, RPF2, RPL17, RPL19, RPL21, RPL26,
RPL29, RPL34, RPL36AL, RPL4, RPL6, RPL8, RPN2, RPS20, RPS23, RPS6KB1, RTRAF, RUMY4, S100A11, SACK1B, SEC11A, SEC13, SEC31A, SELENOF, SEM1, SEMA3C, SERBP1, SET, SF3B1, SH3BGRL, SH3BP5,
SH3YL1, SHLD2, SLC12A2, SLC16A6, SLC25A3, SLC35A1, SLC38A1, SLC39A6, SLC6A14, SMC4, SMIM15, SMIM26, SNHG1, SNHG19, SNHG6, SNRPD1, SNRPD3, SNX3, SNX5, SNX7, SOD1, SPPL2A, SRP19, SRP54, SRP72,
SSB, SSR1, STARD7, STC2, STRA13, SUCLA2, SUPT16H, SYT1, TAF7, TATDN1, TBC1D9, TBCA, TCEAL4, TFF1, TFRC, THAP12, THOC2, TMBIM4, TMED10, TMEM106C, TMEM167A, TMEM64, TMSB10, TOB1, TOP2A,
TOP2B, TOPBP1, TPD52L1, TPM1, TPM4, TPRKB, TRIM33, TTC3, TUBD1, TXNDC5, UBB, UBE2C, UBE2T, UBE4A, UBXN4, UGP2, UQCRB, UQCRFS1, UQCRH, USP1, USP32P2, VAMP8, VBP1, VPS35, WWP1,
XPOT, XRCC5, YME1L1, ZC3H15, ZCRB1, ZMPSTE24, ZNF217, ZNG1F, ZWINT

Down-regulated or lower (191):
ACTB, ACTG1, ALYREF, AMOTL2, ANAPC11, AP2S1, AREG, ATP5F1E, ATP5MG, ATP6V1A, BCAP31, BCL7C, CBX4, CCND1, CCT7, CDIPT, CDKN1A, CEBPB, CELSR2, CHCHD2, CIAO2A, CIAO2B, CMC1, COX7A2, COX7A2L,
COX8A, CSNK2B, CYFIP1, DANCR, DCTPP1, DDIT4, DDOST, DDX39A, DIABLO, DPM1, DPYSL2, DYNLT3, EEF1A1, EEF1B2, EEF1G, EGR3, EIF1, EIF3CL, EIF3G, EIF5A, ERRFI1, FAU, FIS1, FTH1P5, FTL,
GABARAP, GDF15, GPRC5A, H4C3, HLA-A, HNRNPF, HSD17B10, HSPA1A, HSPA1B, ID1, ID2, ID3, IER2, IER3, IER5, IRF2BPL, ISOC1, JPT1, JUP, KDELR2, KIAA1191, KLF10, KRT10, KRT6A, LAMA5,
LAPTM4A, LSM5, MAP1LC3B, MARCKSL1, MDH2, MIR1244-3, MIR21, MKNK2, MRPL9, MT-CO1, MT-CO2, MT-ND3, MTCH1, MYC, NACA4P, NDUFAB1, NDUFB1, NDUFB7, NDUFS5, NET1, NME1, NTMT1, NUCLEOLIN, OAZ1, ODC1,
PCNA, PEDS1, PFDN4, PFN1, PHF5A, PHLDA2, PNRC1, POLE3, POLR2J, PPP1CA, PRR13, PRSS23, PSMB3, PSMB6, PSMG3, PTTG1IP, PUF60, RAB31, RAC1, RBBP7, RHOC, RNPS1, RPL12, RPL15, RPL18,
RPL18AP3, RPL27, RPL27A, RPL28, RPL36, RPL39, RPL41, RPL5, RPL7A, RPLP1, RPS11, RPS14P3, RPS15, RPS15A, RPS16, RPS17, RPS19, RPS21, RPS24, RPS25, RPS26, RPS27, RPS29, RPS3, RPSA,
S100P, SAT1, SEPHS2, SERPINA3, SETD1B, SF3B5, SFN, SKP1, SLC25A5, SMG1P5, SMIM14, SNRPA, SNRPB, SNRPG, STK24, SUB1, SURF1, SYPL1, TAGLN2, TKT, TMA7, TMSB4X, TNFRSF12A, TPI1, TSEN34,
TSPYL4, TST, TUBA1A, TUBA1B, TUBB, TUBB3, TUBB4B, UBC, UBE2S, UBL5, UQCRQ, WAC-AS1, WDR82, XBP1, YWHAQ, ZNHIT1

Gene set: MAP2K4 siRNA 96 hrs GSE53668 mcf7:298
Study: GSE53668
